Organism: Mus musculus
Source: Enrichr library RNAseq Automatic GEO Signatures Mouse
Set type: genes differentially expressed between conditions of a GEO RNA-seq study

Up-regulated or higher (250):
Styxl2, Sfxn3, Htra1, Hif1an, Camk1d, Gsdmd, Fetub, Tmem229b, Dusp14, S100a11, Acta2, Tmem106a, Rab27a, Nrp2, Parp12, MARC2, Arhgap42, Psme2, Ntn1, Tapbp, Vwa5a, Sri, Il13ra1, Tes, Abcb1a,
Pou6f1, Tmem72, Gstm1, Irf9, Dpysl3, Dock2, Gsto1, B4galt5, Pls3, Csrp1, Gbp2, Ifitm3, Marveld1, Nr4a1, Zbtb7a, Mbp, Tek, Acsl5, Gng12, H2-T13, Tll1, Il2rg, Usp25, Apom, St6gal1,
Oasl2, Pik3cd, Tnfrsf21, Ugdh, Cc2d1a, Dctn4, Rimbp2, Mical2, Sulf1, Phf13, Cerk, Tmem123, Slc27a2, Mbd2, Rigi, Rgma, Alpl, Timp3, Irgm1, Mt1, Lats2, Itga5, Id3, H2-T7, Ncf2,
Tnrc18, Glis3, H2-M5, Zbp1, Cdkn1a, Adam9, Urgcp, Tmem45a, Jak2, Oas1a, Ptgs2, Grn, Lrrn2, Prickle2, Nmi, Tsku, Ppt1, Acsbg3, Serpinb9b, Tmem131l, Krt42, Micu1, Prss35, Plaur, Adgrg6,
Ptprj, Rsad2, Mgat5, Gss, Scamp1, Os9, Parp14, Sema4b, Nptn, Pvr, Irak2, Myof, Tbx4, Morc1, Arl14epl, Ndel1, Pafah1b2, Trim44, Tom1l2, Auts2, Ddc, Lxn, Kirrel1, Prdm1, Slc23a4,
Frmd4a, Arhgap1, Rhox6, Mt2, Mmp23, Tspan9, Pdgfc, Dazap2, Psap, Hp1bp3, Folr1, Casp7, Csf1, Mpp1, Sparc, Notum, Rpia, Pla2g7, Cd55, Nrp1, Erlin1, Elmo1, Sqstm1, Zbtb38, Atp8b2,
Rhox9, Marchf8, Smyd1, Zscan4f, Septin1, Ripk1, Rcan3, Crtap, Palld, Nab2, Gstm2, Erap1, Vim, Clmp, Lgals9, Ap3m2, Zdhhc9, Dock5, Parp9, Emp1, Capg, Abcd1, Parp10, Znfx1, Manba,
Adamtsl1, Ccdc141, Tmco4, Cpsf4l, Plagl1, Twf1, Spp1, Lrig1, Sash1, Plin2, Sgpl1, Prr13, Psme1, Timp1, Calcoco2, Sema7a, Krt17, Ifi35, Sh3pxd2a, Trim35, Spryd3, Rpl10l, Atrn, Crispld2, Mfn2,
Sirpa, B4galt1, Parva, Meis2, Inhba, Prkch, Dglucy, Slc25a20, Irf1, Psmb8, Serpine1, Ttyh2, Ptpn9, Crybg3, Anxa1, Abhd2, Loxl4, Nr1d2, Tcf12, Me1, Eif1ad7, Adam19, 9530068E07Rik, Itgb3, Grem1, Prss23,
Msln, Lamb2, Fstl1, Lamp2, Lox, Zfp229, Serping1, Bace1, Sohlh2, Trim12c, Dtx3l, Tfap4, Cd109, Xaf1, Zwint, Sdc4, Rab5b, Ttc28, Dpp4, Mmrn2, Zfp36, Acox1, Ctsa, D1Pas1

Down-regulated or lower (250):
1500009L16Rik, Acan, Acot11, Adarb2, Adcy1, Adgrb1, Adgrb2, Adissp, Ak2, Aldoa, Ankrd27, Arhgef25, Ark2c, Armcx4, Arrb1, Arrdc2, Asic1, Asphd2, Atp1a3, Aurka, B3gnt5, Bex1, Bex4, Bmf, Bub1b,
Bzw2, Cacng6, Casp3, Ccdc92b, Ccnf, Cd59b, Cdc6, Cdca7, Cdca8, Celf5, Cenpa, Cers4, Cgn, Chchd10, Cks1b, Clgn, Cmah, Cntrob, Col13a1, Cyfip2, Dcaf12l1, Dctpp1, Ddah2, Depdc5, Dhcr7,
Dhodh, Dlg3, Dnmt3b, Dnmt3l, Dpysl5, Dse, Dtx1, Dusp9, E2f4, Efs, Elavl3, Elovl2, Emid1, Epcam, Eras, Espl1, Evc, Fabp3, Fance, Fblim1, Fbxo2, Fdxr, Fgd5, Fgf17, Fignl2,
Foxn4, Gart, Gcdh, Gemin5, Gins2, Gldc, Gli2, Gm14494, Gm19680, Got2, Gprasp2, Grb7, Grik5, Grk3, Gtpbp10, Hapln4, Hif3a, Hook2, Ide, Idh1, Igf2bp3, Igfbp2, Impdh2, Iqgap2, Jag2,
Kcnh2, Kif21b, Kif26a, Klhl22, Lhfpl4, Lin28a, Lpar2, Lrp8, Lsr, Lss, Lyar, Lyrm9, Mad2l2, Mapk8ip1, Mapkapk3, Meioc, Mfng, Mgat5b, Mix23, Msi1, Msmo1, Mtcl1, Mthfd1, Mycl, Myh14,
Myo18a, Myrf, Nampt, Narf, Nasp, Nde1, Ndrg2, Necab2, Nip7, Nkain1, Nono, Nopchap1, Nos3, Notch3, Notch4, Nptxr, Nsun2, Nt5dc2, Nudcd2, Odad1, Odc1, Orc1, Pabpc4, Pacsin1, Padi2,
Padi3, Pald1, Palm, Palm3, Parvb, Pcyt1b, Pdzd4, Pebp1, Pfkl, Phlda2, Pimreg, Pitrm1, Pkm, Pkp2, Plk1, Plk5, Pmvk, Pola2, Ppp1r14a, Prmt7, Prodh, Prph, Prps2, Prr36, Ptprs,
Rabl6, Rap1gap, Rcbtb1, Reep6, Rhno1, Rims3, Rnmt, Rpl3-ps1, Rps6ka1, Rrm2, Ruvbl2, Ryr1, Cabp1, Satb1, Sbk1, Scd1, Scd2, Scn8a, Scube3, Sema4g, Sema5b, Septin3, Sfrp2, Sfxn1, Shmt1,
Slc16a1, Slc16a3, Slc1a3, Slc1a5, Slc25a15, Slc29a4, Slc2a1, Slc2a3, Slc35f2, Slc38a3, Slc68a1, Slc9a5, Slc9b1, Smo, Smtnl2, Snrpa1, Sox12, Spats2, Spint2, Spock2, Srl, Stac2, Tbc1d16, Tcf15, Tcf7,
Tcfl5, Tead2, Tipin, Tjp3, Tmem151b, Tomm20, Traf4, Tro, Trp53i11, Tspan13, Unc13a, Upp1, Usb1, Usp11, Usp44, Vangl2, Wdfy1, Wdr86, Wiz, Wscd1, Ybx2, Ybx3, Zfp516, Zfp664, Zfyve28

Set: Measure Caused Dicer1 Mescs GSE139348 1
Study: GSE139348
